Organism: Homo sapiens
Source: Harmonizome dataset CMAP Signatures of Differentially Expressed Genes for Small Molecules
Set type: small molecule perturbation
Association: gene-small molecule associations by differential expression of gene following small molecule perturbation
Measurement: gene expression by microarray

Increased expression (99):
- A4GALT (alpha 1,4-galactosyltransferase (P1PK blood group))
- ACTC1 (actin alpha cardiac muscle 1)
- ADAM29 (ADAM metallopeptidase domain 29)
- AHNAK2 (AHNAK nucleoprotein 2)
- AKR1B1 (aldo-keto reductase family 1 member B)
- ARAP1 (ArfGAP with RhoGAP domain, ankyrin repeat and PH domain 1)
- ARHGAP26 (Rho GTPase activating protein 26)
- ARHGAP4 (Rho GTPase activating protein 4)
- ARHGEF1 (Rho guanine nucleotide exchange factor 1)
- ATF7IP (activating transcription factor 7 interacting protein)
- ATXN2L (ataxin 2 like)
- B9D1 (B9 domain containing 1)
- BTBD8 (BTB domain containing 8)
- C11orf16 (chromosome 11 open reading frame 16)
- CACNG1 (calcium voltage-gated channel auxiliary subunit gamma 1)
- CCKAR (cholecystokinin A receptor)
- CCL27 (C-C motif chemokine ligand 27)
- COL6A1 (collagen type VI alpha 1 chain)
- CRTAC1 (cartilage acidic protein 1)
- CYP2C9 (cytochrome P450 family 2 subfamily C member 9)
- CYP4F12 (cytochrome P450 family 4 subfamily F member 12)
- DCT (dopachrome tautomerase)
- DDX3X (DEAD-box helicase 3 X-linked)
- DLGAP4 (DLG associated protein 4)
- DMPK (DM1 protein kinase)
- DMTN (dematin actin binding protein)
- DYRK1B (dual specificity tyrosine phosphorylation regulated kinase 1B)
- ELL2 (elongation factor for RNA polymerase II 2)
- EPB41L4B (erythrocyte membrane protein band 4.1 like 4B)
- FADS2 (fatty acid desaturase 2)
- FAM182B (family with sequence similarity 182 member B)
- FKRP (fukutin related protein)
- FSCN3 (fascin actin-bundling protein 3)
- GABRA2 (gamma-aminobutyric acid type A receptor subunit alpha2)
- GFI1 (growth factor independent 1 transcriptional repressor)
- GPLD1 (glycosylphosphatidylinositol specific phospholipase D1)
- GUSBP3 (GUSB pseudogene 3)
- HIF3A (hypoxia inducible factor 3 subunit alpha)
- HLA-C (major histocompatibility complex, class I, C)
- IFI27 (interferon alpha inducible protein 27)
- IFI6 (interferon alpha inducible protein 6)
- IFIT1 (interferon induced protein with tetratricopeptide repeats 1)
- INE1 (inactivation escape 1)
- JAM3 (junctional adhesion molecule 3)
- KHSRP (KH-type splicing regulatory protein)
- LIME1 (Lck interacting transmembrane adaptor 1)
- LOC399491
- LRRC37A3 (leucine rich repeat containing 37 member A3)
- MAP1A (microtubule associated protein 1A)
- MAS1 (MAS1 proto-oncogene, G protein-coupled receptor)
- ME1 (malic enzyme 1)
- MR1 (major histocompatibility complex, class I-related)
- MTHFR (methylenetetrahydrofolate reductase)
- MYCNOS (MYCN opposite strand)
- MYT1 (myelin transcription factor 1)
- NCKIPSD (NCK interacting protein with SH3 domain)
- NCOR2 (nuclear receptor corepressor 2)
- NDST1 (N-deacetylase and N-sulfotransferase 1)
- NFKB2 (nuclear factor kappa B subunit 2)
- NFKBIB (NFKB inhibitor beta)
- NRN1 (neuritin 1)
- NTN1 (netrin 1)
- OAS1 (2'-5'-oligoadenylate synthetase 1)
- OR1G1 (olfactory receptor family 1 subfamily G member 1)
- ORM1 (orosomucoid 1)
- PILRA (paired immunoglobin like type 2 receptor alpha)
- PKD2L2 (polycystin 2 like 2, transient receptor potential cation channel)
- PLAC4 (placenta associated 4)
- PLLP (plasmolipin)
- PTGDR2 (prostaglandin D2 receptor 2)
- PTPN22 (protein tyrosine phosphatase non-receptor type 22)
- RALGPS2 (Ral GEF with PH domain and SH3 binding motif 2)
- RERE (arginine-glutamic acid dipeptide repeats)
- RGCC (regulator of cell cycle)
- RORC (RAR related orphan receptor C)
- RPL35A (ribosomal protein L35a)
- RSU1 (Ras suppressor protein 1)
- SFI1 (SFI1 centrin binding protein)
- SGCD (sarcoglycan delta)
- SLC1A2 (solute carrier family 1 member 2)
- SLC7A2 (solute carrier family 7 member 2)
- SNED1 (sushi, nidogen and EGF like domains 1)
- SNHG14 (small nucleolar RNA host gene 14)
- SPAG8 (sperm associated antigen 8)
- SPINK1 (serine peptidase inhibitor Kazal type 1)
- STUM (stum, mechanosensory transduction mediator homolog)
- SUGP1 (SURP and G-patch domain containing 1)
- SVEP1 (sushi, von Willebrand factor type A, EGF and pentraxin domain containing 1)
- SVIL (supervillin)
- TBX5 (T-box transcription factor 5)
- TK2 (thymidine kinase 2)
- TP53I11 (tumor protein p53 inducible protein 11)
- TUBA3C (tubulin alpha 3c)
- WDR62 (WD repeat domain 62)
- WHRN (whirlin)
- WNT10B (Wnt family member 10B)
- WSB1 (WD repeat and SOCS box containing 1)
- ZNF592 (zinc finger protein 592)
- ZNF609 (zinc finger protein 609)

Decreased expression (97):
ABHD17B, ADAM15, APLP1, BMP15, CARMIL1, CATSPERZ, CCDC186, CDK3, CES3, CLBA1, COPZ2, CORO7, CPA4, CTRL, CYP17A1, CYP26A1, DNMT3A, DOK5, ELOA2, ELP6, EMSY, EPHX2, FBXL7, FBXO31, FGD1,
FGF13, FRMD1, GADD45G, GCNT2, GNAZ, GNB1L, GPATCH2L, GPRC5D, GRIP2, GRPR, HAND1, HOXA4, HOXB2, HTR1E, HTR1F, IDI2-AS1, IFT70A, IGSF1, IQSEC2, ITGA3, KCNK10, KCNQ3, KCNS1, KLHL25, LIN7A,
LINC03124, LMAN1, LRRC20, MAP3K1, MBTPS2, METTL16, MGC2889, MOCS3, MUC3A, NOD1, PAIP2B, PARD6A, PDPR, POPDC3, POU4F2, RAC3, RAMP1, RELB, RGL1, RHBDD3, RNF122, RPGRIP1L, RPL23AP32, SAMD9, SCN10A,
SERPINB5, SLC22A4, SLN, STAB2, TAF15, TBCC, TBL1XR1, TET3, TMEM209, TMPRSS3, TRABD, TRIM25, TRMU, TSGA10, TYRP1, UPP1, VAV1, XDH, ZBTB44, ZDHHC14, ZNF205, ZSCAN31

Gene list: oxamniquine-4124
